CPC006 VCAP 6H-2-fluoropalmitic acid-44.4
Homo sapiens, Enrichr library LINCS L1000 Chem Pert

Set type: genes differentially expressed after treatment with a drug or compound
Resource: https://clue.io/

Up-regulated or higher (18):
- ALOX5AP (arachidonate 5-lipoxygenase activating protein)
- ANK1 (ankyrin 1)
- CBFA2T2 (CBFA2/RUNX1 partner transcriptional co-repressor 2)
- CIZ1 (CDKN1A interacting zinc finger protein 1)
- DECR2 (2,4-dienoyl-CoA reductase 2)
- DMAC2 (distal membrane arm assembly component 2)
- EHD1 (EH domain containing 1)
- HUNK (hormonally up-regulated Neu-associated kinase)
- IPO13 (importin 13)
- ISG20 (interferon stimulated exonuclease gene 20)
- KLK10 (kallikrein related peptidase 10)
- MEAK7 (MTOR associated protein MEAK7)
- NAXD (NAD(P)HX dehydratase)
- NCKAP1 (NCK associated protein 1)
- NOTCH1 (notch receptor 1)
- PTMA (prothymosin alpha)
- TSPAN3 (tetraspanin 3)
- ZNF10 (zinc finger protein 10)

Down-regulated or lower (41):
CAPN9, BFSP1, PLCB3, ARL3, ICAM3, DYRK2, BCL7A, ABCE1, HMBS, A1CF, TP53BP1, ADAMTS7, USP14, ANXA11, SEC22B, FOXG1, PPP2R5D, PTPRJ, ATP6V0A1, APEH, BLTP2, ANO10, CALY, TMEM230, APOE,
SMNDC1, APMAP, ACOX1, GUCY1B2, SESN1, CHMP6, SPAG7, ATP6V0E1, CALU, GABRR2, STK10, REEP5, CHKB, CASC3, GYS1, PPIG
